Gene list: CRCGN010_HEPG2_24H:A22
Species: Homo sapiens
Database: Harmonizome dataset Carcinogenome Chemical Perturbation Carcinogenicity Signatures
Description: hc blue no. 2 5.0 um perturbation at 24 h in HEPG2 (Carcinogenome)
Set type: small molecule perturbation
Association: gene-small molecule perturbation associations by differential expression of gene following small molecule perturbation
Measurement: gene expression by L1000 assay

Increased expression (64):
UBQLN2 CIAO3 P4HTM MAP7 MYLK CSK DYNLT3 PPARG CDPF1 MEST CHMP6 RPP38 TRIM13 RRAGA CD40 EVL GPATCH8 IKBKE LCN2 INPP4B SLC27A3 LPAR2 SRC HSPA1A ABHD6
STK10 PRR15L FHL2 VPREB3 ADO KLHDC2 APOD ANKEF1 GNL2 CXCL9 TRIM2 SMAD3 CCL24 OPRPN NT5C PMM2 EPHA3 ZHX2 CASP10 ARHGEF16 KDM5A IRS1 UBR7 SKIC2 GPER1
MOB3B CLIP2 LTA IL12RB2 CLEC4E IFNG DUOX2 ITPKC RALGDS SUMO4 ANTKMT ARAP1 SLAMF1 OR10H3

Decreased expression (50):
ZNF586 IARS2 KDM3A LDHD TUBB6 CASP7 CCNB2 PKIG DNAJA3 TLCD3A SLC7A5 LYPLA1 MRPS2 ZW10 SLC35F2 GNAS PPP2R3C HERPUD1 DUSP11 DERA GADD45A GDF15 HSPB1 PRPF4 OXA1L
RNF167 PLA2G15 CD58 TCTN1 ZNF134 ENDOG DSG2 FOS MAP4K4 GYG1 ETFB FAM216A ZNF26 FBXW2 SPAG4 TCEAL4 BNIP3 HYOU1 GSTT2B LDHA IDH1 PMPCA YIPF5 EDEM1 GYS1
